Organism: Homo sapiens
Source: Harmonizome dataset LINCS L1000 CMAP Chemical Perturbation Consensus Signatures
Set type: small molecule perturbation
Association: gene-small molecule associations by differential expression of gene following small molecule perturbation
Measurement: gene expression by L1000 assay

Increased expression (208):
ABHD17B, ZBTB1, HSD3B2, PCLAF, PFDN1, ATXN7, LARS1, INTS13, ELP1, TUBGCP4, PPP2CA, SLC17A1, ADAMTSL3, UBE2D2, CDKN2A, ZCCHC4, ACE2, ACKR2, KLHL4, AGPAT5, MRPL33, PPM1A, DNAAF2, DDX46, TXN,
USP6NL, CDYL, UQCRQ, CYP19A1, RAPGEF5, NDUFAF7, CSNK1A1, FXN, HDGFL3, YAP1, ABCB1, SNX24, EML1, ZFR, GNL3L, PPP2R2B, FZD4, SLC26A2, CCKBR, ME2, WDR76, PLCE1, ZZZ3, ERCC4, NCK1,
LCP2, ACLY, COX7C, FANCL, C8orf44, PTER, MYF5, TSPAN12, ARHGAP15, GNAQ, B3GNT2, ZBTB35, KIF5B, SNTB1, PRIM2, CMAHP, MYH15, SOS1, BPTF, TAS2R4, MED13, VEZT, CDKL1, NPR3, BRD7P3,
OGG1, TOX, RPS17, OAS3, SYNJ2, PLS3, TNFRSF17, PALMD, IARS2, RAB32, CCNG1, BNC2, OR6A2, SLC7A9, POLA1, CANX, MRPS30, GLRX3, CYP24A1, MRPL34, DCHS1, EEF1B2, CLIC5, CEP41, RFTN1,
PPM1D, DCTN4, CEP83, LARGE1, CTNNAL1, ZBED4, HSPA9, UBE2J1, NPM1, IARS1, CALCA, KRT10, ZNF250, PAIP1, ATP5PD, HSPA12A, OAS1, CLIP1, FKTN, REPS1, IL18, PTCD2, ARMC1, TBC1D9B, NUDT21,
CSF2RB, ZSWIM1, GIPC2, CLK4, TXNDC15, SATB2, FAS, CRHBP, GPR65, IFNA6, SSR1, TRIO, THAP11, SMAD4, BTBD1, ADGRL2, SRSF1, BCAT1, ITGA4, TAF4B, CYP11B1, DLD, MS4A2, DOK5, PSIP1,
ACYP1, GRSF1, SDHD, HINT1, RUFY3, NUBPL, APC, SENP7, NR1D2, SLC10A2, MTUS2, SGPP1, E2F8, SMIM8, STARD13, TFB2M, NDUFA1, QPCTL, CLIC4, SLC27A6, ZNF551, MED17, ATP11A, MLLT11, UGT2A3,
MFHAS1, SEC61B, DIS3, DEPDC1B, ATP5F1C, NAALADL1, ZNF271P, CTSS, CHP2, TEK, PSMA3, JCAD, MTAP, HNRNPK, LMO2, MINDY3, RPRD1A, CUBN, RPE, TSPAN6, PDLIM4, TXNL4A, HTN3, EIF3M, TRAF3IP3,
PDE4D, MRPL42, PALB2, SNHG20, ALDH1B1, FH, TUBGCP5, FGL2

Decreased expression (174):
FKBP4, ICA1, IFT122, KIF22, CLSTN1, ETFB, FGD1, CYB5R3, NADK, TCIRG1, STUM, POR, PODXL2, PYGB, AP1G2, MYBL2, TNFRSF1B, RPA2, TMEM8B, APMAP, COASY, MASP1, CIRBP, RALY, ZBTB48,
TIMP1, COLGALT1, NUP88, DCTN1, AUP1, DMRT1, TCEA2, NUDC, NUCB1, KIF5C, EFHD1, MYOM1, IQCE, TBC1D13, ARHGAP45, IGSF3, B4GAT1, TSR2, CLTA, APP, GBP2, PHF8, TBCD, AZGP1, AIP,
GSTM3, LMBR1L, ATOSB, ATP6V1F, VPS4A, COX7A1, AEBP1, RECQL5, ULK1, ZDHHC4, CACFD1, TIMP2, ZNF821, EDC4, MAN2B1, DNM1, NIT1, CFD, COL7A1, MIR124-1HG, F5, TOM1, AREG, SLC11A1, G6PD,
ARPC4, ADCY2, SLC35C1, INTS1, ARNT, BRD9, TNK2, PSMD13, POU6F1, CCDC88A, KLHL25, HIP1R, CENPT, ITGA5, AP2A2, KAT8, SDC4, GRIK2, PRAME, POLDIP2, ASCC2, YIPF2, ASB1, PLP2, PHKG2,
POLD2, SEMA4F, AQP1, PPIE, PTHLH, MMP15, FGGY, ARF5, YIPF3, DGKA, OS9, MNMIP1, SBF1, CAMTA2, CCDC92, PLPPR1, CTC1, MB, LMAN2L, CACNG4, ARFGAP2, LRP1, ELN, ADAMTS2, WFDC1,
WDR13, FLOT2, USP11, TMEM127, PCSK1N, PRR14L, TM4SF5, C1orf159, RRBP1, INPP5J, PRAF2, PCOLCE, DDX56, AFTPH, KDM6B, ATP9A, EIF2B5, CKMT2, ITPK1, KLHDC2, ZNF467, PRKCSH, CRYM, CEP131, KLHDC4,
TCF25, SMARCD2, RETREG3, CTSF, TPST1, SNX6, MID1IP1, MEGF6, C1QL1, GORASP1, C4BPB, MAP3K3, CSK, DDX6, TGM3, EEF1A2, GPR17, PELP1, TUBA3D, TIMM17B, RIMS3, PPP1R7, NRXN2, RPS6KB2

Gene set: BRD-K75041300
